Organism: Rattus norvegicus
Source: Enrichr library DrugMatrix
Set type: genes differentially expressed in rat or human cells and tissues after a compound
Resource: https://ntp.niehs.nih.gov/drugmatrix/

Up-regulated or higher (347):
Arpin, Nupr1, Wdr12, C1qbp, Cuta, Gars1, Chkb, Tle5, Grpel1, Baz1b, Ppie, Adam15, Trappc2l, Fbxw5, Septin4, Eef2, Gstt3, Slc48a1, Flna, Lmbrd1, Psat1, Naxd, C1qa, Gpx3, Psmc4,
Pmvk, Pitpnb, Cdk19, Hnrnpm, RGD1563521, Rhoc, Ldhal1, Cops6, Cyb561, Tubb4b, Ybx3, Dab2ip, Psmc2, Tgm2, Cope, Plcg1, Mif, Cnot10, Cnppd1, Rps10, H1f0, Rpl10, Babam2, Tagln2, Rnps1,
Timm13, Hip1r, Jagn1, Med25, Pfdn1, Bsg, Mrps33, Npc2, Hcfc1r1, C13h1orf116, Fahd2a, Ehhadh, Glyatl2, Mat2b, Vdac2, Hspbp1, Ankmy2, Rpl21, Eif4a1, Ptgr1, Psmb10, Atg101, Pmpca, Comtd1, Tst,
Vim, RGD1561181, Rpl12, Ndufb8, Wfdc2, Psmd2, Rpl29, Fkbp5, Cavin3, Rbbp7, Fbl, Clcnka, Use1, Rps11, Dus1l, St3gal6, Sumo3, Cdhr5, Timcc, Itpa, Nudt16l1, Ezr, Micos10, Lgals3bp, Fam98a,
Stat3, Msrb1, Pccb, Hypk, Phlda3, Emc10, Acaa1b, Banf1, Psma4, Lars1, Pmp22, Gadd45gip1, Rpl10a, Tmem147, Nme3, Mrpl28, Mcrip2, Mgst1, Dnpep, Puf60, Ndufs7, Sars1, Ppa1, PTHR1, Churc1,
Rbis, Rab11fip5, Nme2, Ppp2ca, Tmem223, Ephx2, Ptcd3, Clk4, Hk1, Usp3, Nsun2, Rexo2, Naxe, Tprg1l, Jtb, RGD1564906, Cog2, Alad, Rbp1, Lamp1, Zfp219, Gsta2, Nob1, Apoe, Mbd3,
Akr1b15, Immt, Rps20, Cln6, Ndufa5, Psmb7, Cdipt, Samm50, Akr1a1, Cenatac, Pbld1, Myh9, Rps3a, Isyna1, Sar1b, Mrps23, Ttc1, Atp5mc3, Ndufa3, Cryab, Lgals3, Mgmt, Eif4ebp1, Uqcc2, Clpp,
Exosc4, Fgf9, Tmem50a, Ap2m1, Tmed7, Ccng1, Rack1, Tmem14c, Wars1, Abcf1, C1qc, Ctsf, Laptm4b, Lage3, Kdelr1, Tmem256, Unc45a, Agrn, Enc1, Psmd3, Lypla2, Nedd8, Ldhb, Tcp1, Gpx2,
Nop53, Tmed9, Rnpep, Rpl23, Eif3g, Acp5, Col4a1, Cib1, Urod, S100a16, Eif5, Hspa8, Rps6, Tyrobp, Sparc, Psmd4, Eif3h, Sdhb, Ntmt1, Tpm2, Tuba1b, Lamtor2, Fcf1, Clns1a, Dync1li2,
Shmt2, Tfam, Krt7, Hmgn1, Nqo1, Mpst, Tln1, Klc4, Thap3, Tmem43, Psmb3, Cops4, C5h1orf210, Pnpla2, Grhpr, Ccdc86, Pgam1, Klc1, Sec31a, Decr1, Ldha, Mrps12, Zdhhc16, Spp2, Sod1,
Akr1b1, Bola1, Atp13a1, Rtl8a, Cd74, Ddx24, Prkd3, Rpsa, Fxyd2, Ugdh, Sf3b2, Prkci, Gle1, Rps17, Plbd2, Nap1l4, Cdv3l1, Copz1, Pcolce, Snrpel1, Oxa1l, Trim35, Gstp1, Txndc15, Ndufb10,
Vps25, Rfc1, Adora3, Tarbp2, Acadvl, Dusp11, Eif2s1, Tspan3, C1qb, Folr1, Slc19a1, Nlgn2, Sgta, Man2c1, Trappc6a, Nme1, Chac1, Diaph1, Osbpl9, Pck2, Taldo1, Ip6k1, Cox19, Sptbn1, Asns,
Esd, Sptlc1, Rpl39, Psma6, Psme2, Xylb, Yipf1, Rab17, Ddx27, Acaa2, Rarres2, Slc6a8, Psme1, Capg, Irf7, Alas1, Pdrg1, Usp5, Pi4ka, Pgp, Ppp1r1a, Rps19, Atp5po, Hexa, Slc22a1,
Pttg1ip, Rpl32, Anapc2, Rps15, Tns1, Bud31, Actl6a, Havcr1, Atp1b1, Mtarc2, Ctnnbl1, Gpat4, Cox14, Uap1l1, Psmc1, Kcna2, Gpnmb, Ggh, Tsen34, Trim28, Ola1, Afg3l2

Down-regulated or lower (253):
Aadat, Abhd14b, Acadm, Acly, Acox1, Acsm2, Acss2, Acta2, Acy1, Adi1, Auh, Agxt2, Ahcy, Ak3, Akr7a3, Aldh6a1, Ankrd13c, Anpep, Apcs, Arf4, Aspa, Atp5f1a, Atp5f1c, Atp5f1d, Atp5mc2,
Atp5pb, Atp6v1a, Bach1, Bkgd, Bri3, Btbd1, Btg2, Bzw1, Ca2, Calb1, Calm2, Canx, Ccni, Cdc42, Cdh1, Cdo1, Cela1, Ces1c, Chpt1, Ciao2a, Cisd1, Clp1, Clta, Cltc, Cltrn,
Cndp1, Coa5, Col4a5, Comt, Coprs, Cpeb4, Cryz, Cstb, Cth, Ctsh, Cxcl12, Cxxc5, Cyb5a, Cycs, Cyp2e1, Cyp4a8, Dao, Dcn, Ddx6, Degs1, Dgkg, Dhtkd1, Dio1, Dlat, Dpp4,
Dram2, Dstn, Dusp7, Ece1, Echs1, Eci3, Egf, Enpep, Epcam, Fah, Fam120a, Fbp1, Fmo3, Fos, Fth1, G6pc1, Gadd45a, Galnt11, Gamt, Gatm, Gc, Gclc, Gclm, Gdi2, Glul,
Gpm6a, Gsta3, Gucy1b2, Haao, Hand1, Hao2, Hibadh, Higd2a, Hmga2, Hmgb1, Hnmt, Hoga1, Hsbp1, Hspa5, Hspe1, Iah1, Ibsp, Id2, Id3, Igfbp3, Igfbp5, Igsf11, Inmt, Irf2bpl, Itgb1,
Ivns1abp, Jun, Kank1, Kiaa1191, Kifc1, Kmo, Lactb2, Lamp2, LOC103690178, LOC302085, LOC494529, LOC685548, LOC690109, Lrp2, Lrpap1, Mag, Mal2, Mccc1, Mgp, Mpc1, Mrpl53, Mrps5, Mtch2, Ndfip1, Ndrg1,
Ndufs2, Ndufv2, Nedd4, Nfe2l2, Nherf1, Nit2, Nlrp6, Nptn, Nptxr, Nrep, Nudt4, Odc1, Osgin1, P4hb, Pabir1, Pah, Palm2akap2, Pcbp1, Pck1, Pdia3, Pecr, Perp, Pgrmc1, Picalm, Pklr,
Plekhb2, Plpbp, Pnrc1, Ppp1cc, Prkar2a, Prlr, Prodh2, Prph, Psma1, Pth2r, Pts, Pyroxd2, Rab29, Rab5if, Rb1, Rdh10, Retsat, Rfk, Rida, Rnf5, Rpl6, RT1-Da, Sc5d, Scoc, Sdcbp,
Sdhd, Selenop, Sert1, Slc22a12, Slc22a2, Slc25a10, Slc25a30, Slc27a2, Slc38a2, Slc3a1, Slc4a4, Slc7a12, Slc7a9, Slco1a1, Slco1a8, Smad5, Smim7, Snw1, Son, Sostdc1, Srsf11, Srsf5, Stmp1, Suclg1, Sypl1,
Tacr1, Tceal8, Tceal9, Tff3, Tgoln2, Thada, Timm23, Timm8a1, Tm9sf2, Tmbim6, Tmed2, Tmem183a, Tmlhe, Tpm4, Tsc22d1, Txn1, Txnip, Uba2, Ube2b, UGT1A6, Umod, Uqcrc2, Uqcrh, Vps29, Vps51,
Zfp354a, Zfp36, Zfp36l1

Gene list: Ubenimex-1300 mg/kg in Water-Rat-Kidney-5d
